# CPC006 HT115 6H-BRD-K10705233-40.0

Organism: Homo sapiens
Source: Enrichr library LINCS L1000 Chem Pert
Set type: genes differentially expressed after treatment with a drug or compound
Resource: https://clue.io/

Up-regulated or higher (119):
- SYNGR3 (synaptogyrin 3)
- CCDC91 (coiled-coil domain containing 91)
- ALG12 (ALG12 alpha-1,6-mannosyltransferase)
- IFNA14 (interferon alpha 14)
- BCLAF1 (BCL2 associated transcription factor 1)
- CASP6 (caspase 6)
- FAM149B1 (family with sequence similarity 149 member B1)
- BHLHE40 (basic helix-loop-helix family member e40)
- CCR9 (C-C motif chemokine receptor 9)
- CNOT3 (CCR4-NOT transcription complex subunit 3)
- PDE4DIP (phosphodiesterase 4D interacting protein)
- CYP2E1 (cytochrome P450 family 2 subfamily E member 1)
- HTR5A (5-hydroxytryptamine receptor 5A)
- TCERG1 (transcription elongation regulator 1)
- LOXL3 (lysyl oxidase like 3)
- SYK (spleen associated tyrosine kinase)
- ENTREP3 (endosomal transmembrane epsin interactor 3)
- PCLAF (PCNA clamp associated factor)
- H2BC8 (H2B clustered histone 8)
- ALDH7A1 (aldehyde dehydrogenase 7 family member A1)
- NABP1 (nucleic acid binding protein 1)
- FAM135A (family with sequence similarity 135 member A)
- ERLIN1 (ER lipid raft associated 1)
- CCND2 (cyclin D2)
- IGFALS (insulin like growth factor binding protein acid labile subunit)
- HLF (HLF transcription factor, PAR bZIP family member)
- ASB4 (ankyrin repeat and SOCS box containing 4)
- ASMT (acetylserotonin O-methyltransferase)
- CAPG (capping actin protein, gelsolin like)
- ABCA5 (ATP binding cassette subfamily A member 5)
- AFF1 (ALF transcription elongation factor 1)
- UCP3 (uncoupling protein 3)
- SPAG7 (sperm associated antigen 7)
- TBC1D13 (TBC1 domain family member 13)
- SLC25A13 (solute carrier family 25 member 13)
- ELL (elongation factor for RNA polymerase II)
- P2RY2 (purinergic receptor P2Y2)
- ARHGEF3 (Rho guanine nucleotide exchange factor 3)
- NPAS2 (neuronal PAS domain protein 2)
- ARID1A (AT-rich interaction domain 1A)
- GNAT1 (G protein subunit alpha transducin 1)
- GJD2 (gap junction protein delta 2)
- PGGT1B (protein geranylgeranyltransferase type I subunit beta)
- RAB11FIP2 (RAB11 family interacting protein 2)
- CENPN (centromere protein N)
- ANXA2P1 (annexin A2 pseudogene 1)
- BAZ2A (bromodomain adjacent to zinc finger domain 2A)
- CEP76 (centrosomal protein 76)
- IL6ST (interleukin 6 cytokine family signal transducer)
- VAV3 (vav guanine nucleotide exchange factor 3)
- NOX4 (NADPH oxidase 4)
- ASMTL (acetylserotonin O-methyltransferase like)
- FLT1 (fms related receptor tyrosine kinase 1)
- HEMK1 (HemK methyltransferase 1, mitochondrial release factors N(5)-glutamine)
- ASRGL1 (asparaginase and isoaspartyl peptidase 1)
- AVIL (advillin)
- ZWINT (ZW10 interacting kinetochore protein)
- EHMT1 (euchromatic histone lysine methyltransferase 1)
- ENDOU (endonuclease, poly(U) specific)
- CDHR1 (cadherin related family member 1)
- IDH3G (isocitrate dehydrogenase (NAD(+)) 3 non-catalytic subunit gamma)
- ERAP1 (endoplasmic reticulum aminopeptidase 1)
- REEP5 (receptor accessory protein 5)
- GRIK1 (glutamate ionotropic receptor kainate type subunit 1)
- ATP2B3 (ATPase plasma membrane Ca2+ transporting 3)
- CEP72 (centrosomal protein 72)
- ARHGAP33 (Rho GTPase activating protein 33)
- TCF12 (transcription factor 12)
- EIF4E2 (eukaryotic translation initiation factor 4E family member 2)
- BEST2 (bestrophin 2)
- KCNK5 (potassium two pore domain channel subfamily K member 5)
- ZNF329 (zinc finger protein 329)
- ATP9A (ATPase phospholipid transporting 9A)
- ADH5 (alcohol dehydrogenase 5 (class III), chi polypeptide)
- CGGBP1 (CGG triplet repeat binding protein 1)
- ME2 (malic enzyme 2)
- CTSL (cathepsin L)
- TAF6 (TATA-box binding protein associated factor 6)
- FUBP1 (far upstream element binding protein 1)
- APOE (apolipoprotein E)
- CYP2R1 (cytochrome P450 family 2 subfamily R member 1)
- CNOT8 (CCR4-NOT transcription complex subunit 8)
- GPR22 (G protein-coupled receptor 22)
- GBE1 (1,4-alpha-glucan branching enzyme 1)
- CTF1 (cardiotrophin 1)
- ATP2A3 (ATPase sarcoplasmic/endoplasmic reticulum Ca2+ transporting 3)
- CEP85 (centrosomal protein 85)
- AMDHD2 (amidohydrolase domain containing 2)
- C11ORF48
- RBCK1 (RANBP2-type and C3HC4-type zinc finger containing 1)
- CDH3 (cadherin 3)
- UBQLN2 (ubiquilin 2)
- EN1 (engrailed homeobox 1)
- POU3F2 (POU class 3 homeobox 2)
- JPT2 (Jupiter microtubule associated homolog 2)
- IDH3A (isocitrate dehydrogenase (NAD(+)) 3 catalytic subunit alpha)
- COPS8 (COP9 signalosome subunit 8)
- ATXN2L (ataxin 2 like)
- P2RY14 (purinergic receptor P2Y14)
- ANXA2P2 (annexin A2 pseudogene 2)
- CARMIL1 (capping protein regulator and myosin 1 linker 1)
- NRF1 (nuclear respiratory factor 1)
- ATAD2 (ATPase family AAA domain containing 2)
- LIF (LIF interleukin 6 family cytokine)
- SH3BP5 (SH3 domain binding protein 5)
- COCH (cochlin)
- GRID2 (glutamate ionotropic receptor delta type subunit 2)
- SLC27A3 (solute carrier family 27 member 3)
- CAV2 (caveolin 2)
- BORA (BORA aurora kinase A activator)
- CTNNAL1 (catenin alpha like 1)
- DSN1 (DSN1 component of MIS12 kinetochore complex)
- TLL2 (tolloid like 2)
- AKAP13 (A-kinase anchoring protein 13)
- PRPF18 (pre-mRNA processing factor 18)
- IREB2 (iron responsive element binding protein 2)
- LARP4 (La ribonucleoprotein 4)
- ITGB5 (integrin subunit beta 5)
- ANKRA2 (ankyrin repeat family A member 2)

Down-regulated or lower (47):
- ABCF3 (ATP binding cassette subfamily F member 3)
- ADCK2 (aarF domain containing kinase 2)
- ADK (adenosine kinase)
- ADRA1A (adrenoceptor alpha 1A)
- AMOT (angiomotin)
- APOA1 (apolipoprotein A1)
- ARAP2 (ArfGAP with RhoGAP domain, ankyrin repeat and PH domain 2)
- ATXN7L1 (ataxin 7 like 1)
- B4GALT1 (beta-1,4-galactosyltransferase 1)
- BBLN (bublin coiled coil protein)
- BEX4 (brain expressed X-linked 4)
- BTBD3 (BTB domain containing 3)
- CEP135 (centrosomal protein 135)
- CHD3 (chromodomain helicase DNA binding protein 3)
- COPB2 (coat protein complex I subunit beta 2)
- CYB5B (cytochrome b5 type B)
- DMAC2 (distal membrane arm assembly component 2)
- DSP (desmoplakin)
- EGFR (epidermal growth factor receptor)
- ELK4 (ETS transcription factor ELK4)
- EXT1 (exostosin glycosyltransferase 1)
- FBXO5 (F-box protein 5)
- FCAR (Fc alpha receptor)
- HFE (homeostatic iron regulator)
- INVS (inversin)
- ITGA2B (integrin subunit alpha 2b)
- KCNJ12 (potassium inwardly rectifying channel subfamily J member 12)
- KRTAP9-9 (keratin associated protein 9-9)
- LSR (lipolysis stimulated lipoprotein receptor)
- MAPKAPK2 (MAPK activated protein kinase 2)
- NR0B1 (nuclear receptor subfamily 0 group B member 1)
- NR0B2 (nuclear receptor subfamily 0 group B member 2)
- NRIP1 (nuclear receptor interacting protein 1)
- NUS1P3 (NUS1 pseudogene 3)
- OXCT1 (3-oxoacid CoA-transferase 1)
- PEX11A (peroxisomal biogenesis factor 11 alpha)
- PLCB3 (phospholipase C beta 3)
- RAB5C (RAB5C, member RAS oncogene family)
- RECK (reversion inducing cysteine rich protein with kazal motifs)
- RNF34 (ring finger protein 34)
- RXYLT1 (ribitol xylosyltransferase 1)
- SCRN1 (secernin 1)
- SQSTM1 (sequestosome 1)
- SUPV3L1 (Suv3 like RNA helicase)
- TERT (telomerase reverse transcriptase)
- TGM3 (transglutaminase 3)
- TIMM17B (translocase of inner mitochondrial membrane 17B)
